Gene set: LJP006 HME1 24H-palbociclib-1.11
Species: Homo sapiens
Database: Enrichr library LINCS L1000 Chem Pert
Set type: genes differentially expressed after treatment with a drug or compound
Resource: https://clue.io/

Up-regulated or higher (52):
WIF1 NOTCH2NLA TNFRSF11B SEL1L3 TFPI CXCL8 HSPB8 IDS STC1 TCIM LAMC2 PMEPA1 CTSS INHBA TFPI2 MXRA5 CCDC92 GSTM3 PTGS2 COL3A1 SEMA3B ZNF91 IFITM1 STAP2 GLRX
CLDN3 ACKR3 WIPI1 SPATA20 ATM LTBP1 CADM1 NEDD9 IL1B TNFAIP2 SLC4A4 FEZ1 RHOQ LDOC1 SST BNIP3L GREM1 ADAMTS1 RFX5 DUSP10 TFF1 AMIGO2 YPEL5 BHLHE41 CCND1
LPXN ATP2B1

Down-regulated or lower (124):
ASF1B, ASPM, ATAD2, AURKA, BIRC5, BRCA1, BUB1, CBR3, CCNA2, CCNB1, CCNB2, CDC20, CDC25B, CDC25C, CDC42, CDCA3, CDCA8, CDK1, CDK2, CDKN2C, CDKN3, CENPA, CENPE, CENPF, CENPU,
CEP55, CIT, CKAP2, CKS1B, CKS2, DBF4, DCK, DEPDC1, DHFR, DLGAP5, DNAJC9, DNMT1, DTL, ECT2, ESPL1, EZH2, FBXO5, FEN1, FOXM1, GINS1, GINS2, GTSE1, H2AZ2, HJURP, HMGB2,
HMMR, HOXC6, IGL, KIF11, KIF14, KIF15, KIF18A, KIF18B, KIF20A, KIF23, KIF4A, KIFC1, KPNA2, LIG1, LMNB1, LTF, MAD2L1, MCM2, MCM5, MELK, MKI67, MTUS1, MYBL1, MYBL2, NCAPD2,
NCAPG, NCAPG2, NDC80, NEIL3, NEK2, NEMP1, NFIB, NIBAN1, NSD2, NUSAP1, OIP5, PBK, PCLAF, PEG10, PIMREG, PLK1, PRC1, PRIM1, PTTG1, RACGAP1, RAD21, RAD23B, RAD51AP1, RCC1, RFC3,
RNASEH2A, RPA3, RRM2, SAP30, SHCBP1, SMC4, SPAG5, SPC25, SPP1, STMN1, TACC3, TIMELESS, TK1, TMPO, TOP2A, TPX2, TRMT5, TROAP, TTK, TYMS, UBE2C, UBE2S, YKT6, ZWINT
